Hoxc13 (DataSet_11_057)
Mus musculus, KnockTF

Method: differential expression after knockdown or knockout of a transcription factor or cofactor; direction is not given

Most changed genes, in the source's order (500):
Krtap16-1 Krtap7-1 Krt33a Krtap6-1 Krtap9-3 Krtap14 Krtap4-1 Krtap1-5 Krt34 Krtap4-7 Krtap15-1 Krtap13-1 Krt86 Krt35 Krtap4-6 Krtap6-2 Crisp1 Krt31 Krtap4-2 Vsig8 Krtap3-3 Krtap2-4 Krtap4-16 Krt33b Psors1c2
Krtap17-1 Krt82 Gprc5d Krtap3-1 Krtap5-2 Krtap26-1 Ly6g6d Krt32 Lyg2 Krtap3-2 Krtap5-5 Krt36 Procr Mt4 S100a3 Krtap12-1 Chac1 Krtap5-4 Krtap31-1 Acsm3 Capn12 Dsc2 Selenbp1 Rnf182 Ccnb1ip1
Bhlha9 Tagln3 Krt72 Pla2g2e Cryba4 Krt84 Sprr1b Otop2 Atp12a Uox Crym Krt26 Sprr2h Stox1 Il1f10 Myl2 Ca6 Dnajc6 Tmprss11e Pm20d1 Neu2 Fxyd4 Csdc2 Sln Pdk4
Dclk3 AU018091 Efhd1 Lep Dapl1 Tgm3 Dusp14 Apobec2 Ehf Gng13 Tchhl1 Serinc2 Pitrm1 Ctse Adss1 Pcdh8 Elf5 Fbp2 Ang Hsd17b14 Tubb3 Rhpn2 Dnase1l2 Ckmt2 Smtnl1
Atp6v1b1 Csn3 Myh2 S100a8 Slco4c1 Smpx Foxn1 Slc6a13 Cfd Pla2g4b Tm4sf4 Scd3 Slco5a1 Crisp3 Ica1l Slc15a1 Mfap3l Tmprss11f Elovl3 Lpin3 Bmp8a Dppa3 Serpinb11 Slc38a3 B3gnt5
Lrrc15 Igf2bp2 Myot Hsd11b2 Atp13a4 Aqp4 Npr3 Myom2 Rpl3l Nnat Csrp3 Actn2 Hspa2 Stra6 Dlx1 Pstpip1 Ace2 Eno3 Tnnt1 Soat1 Myoz1 Tnnt3 Myh8 Fos Cmah
Cpt1b Mlana Cadm4 Myh7 Lmod3 Dhrs7c Cybrd1 Cth Pygm Alox8 C3 Cox6a2 Myoz2 Rgs2 Tnni2 Cav3 Cox8b Upp1 Txlnb Nppc St6galnac5 Tspan8 Asb12 Atp2c2 Lrrc39
Slc25a37 Myom1 Tmem62 Spata13 Asl Nrcam Foxo3 Mybpc2 Tcap Bmp2 Gpr35 Ndp Guca1b Asb5 Slc47a1 Cldn7 Irak3 Ldb3 Gpnmb Srl Tppp3 Pgam2 Kctd6 Them4 Myf6
Bex1 Sp6 Jmy Rtn2 Des Nts Ppp2r1b Corin Fabp7 Trf Glb1l2 Lrat Abca8a Krt18 Mall Slc7a8 Lmod2 Trim54 Cyp1a1 Ckm Tubb6 Crip3 Reln Hspb7 Ankrd2
Tnnc2 Cldn8 Hmgcs2 Hspb6 Slco4a1 Otub2 Camp Gjb5 Chrna1 Mbp Atp2a1 Lap3 Eaf1 Clu Panx3 Itgb1bp2 Klk6 Slc6a4 Padi1 Aldh1a3 Eif2b4 Kcne5 Serpinb2 Atp1b4 Gja3
Mkx Trdn Scg3 Cyfip2 Cacna1s St8sia6 Ogn Pvalb Ivl Plb1 Tpd52l1 Asb11 B4galt6 Ttn Eif2b3 Orm2 Stmn2 Mpz S100a4 Gm266 Rnf222 Spint1 Zp2 Pla2g7 Adh6a
Rassf8 Spo11 Pth1r Retnla Mapre3 Gng4 Lmcd1 Bach2 Mrgprb1 Pappa B3galt2 Neb Slc6a19 Cacng1 Relb Dusp2 Ptgis Lypla2 Tppp Sncg Dusp1 Srpk3 Gnmt Eif2b5 Tyr
Emilin2 Mypn Plac8 Lyve1 Sct Tnnc1 Fhl1 Tmod4 Tmem100 Rab3ip Krt6b Cma1 Sh3yl1 Retn Gpr143 Sox21 Gli1 Tslp Trpm6 Fam43a Rab30 Snap91 Hexb Igf2 Abhd13
Scin Gdpd5 Plk3 Gcat Abhd2 Kitl Lsr Aldh1a7 Slc45a3 Cnfn Frem1 Frzb Unc5b Nrap Scn4b Csrp2 Ryr1 Trim47 Gch1 Gjb4 Cirbp Fndc3c1 Tmprss2 Phka1 Hck
Tubb2a Tcp11l2 Hey2 Txnrd1 Hdc Ankrd1 Efemp1 Mylpf Meg3 Zdbf2 Hspa14 Tmem86a Pfkm Cldn12 Trim63 Lce3a Stxbp6 Cpm Dlk1 Hoxc13 Ptgds Asb14 Thbs3 Casq2 Txnip
Foxq1 Sox2 Coxfa4l2 Hoxa2 Maob Agt Mc2r Rundc3b Pmp2 Prep Rassf6 Myh1 Slco3a1 Ammecr1 Rffl Lrrn4cl Chn2 Lonrf1 Cox7a1 Fam20a Clk3 Tnfrsf13c Mpp7 Hhip Mcpt4
Lig4 Sucnr1 Acot7 Rbp1 Slc20a2 Stbd1 Pi15 Fosb Btla Crip1 Tcfl5 Grb14 Ppp1r1a Clca2 Gdf10 Fap Gucy2c Ebf4 Pdlim3 Slc26a3 Ly6k Hpx Camk2n1 Clec12b Sccpdh
Vwa2 Fam13a Rbm24 Lrg1 Dach1 Magi3 Dusp26 Cp Tshz3 Wnt3a Fgl2 Igfals Baz1a Ugt8a Sesn3 Hes2 Pgd Oca2 Myl3 St14 Neo1 Fa2h Phlda2 Otud7a Tcea3
Dmrt2 Bbox1 Shh Plekhb1 Nova1 Prss12 Il31ra Krt8 Pbp2 Cpa3 H19 Lmo1 Synm Arg2 Alpk2 Abtb2 Art1 Unc45b Efhc1 Nid2 G6pdx Krt79 Cgref1 Fgf22 Steap1
Acaa1b Fbp1 Pctp Acsl6 Chchd10 Rcbtb1 Serpina3n Gla Nrp2 Slc34a2 Lhx2 Otud3 Fgfr1 Sh3rf2 Igfbp7 Grem2 Uck2 Epgn Kcnmb4 Arhgef10l Trim40 Fmn2 Tmod1 Crygf Dusp5
